Organism: Homo sapiens
Source: Harmonizome dataset Carcinogenome Chemical Perturbation Carcinogenicity Signatures
Set type: small molecule perturbation
Association: gene-small molecule perturbation associations by differential expression of gene following small molecule perturbation
Measurement: gene expression by L1000 assay

Increased expression (76):
- STAP2 (signal transducing adaptor family member 2)
- MAMLD1 (mastermind like domain containing 1)
- DYRK3 (dual specificity tyrosine phosphorylation regulated kinase 3)
- TBX2 (T-box transcription factor 2)
- OXSR1 (oxidative stress responsive kinase 1)
- HBA1 (hemoglobin subunit alpha 1)
- EIF1AY (eukaryotic translation initiation factor 1A Y-linked)
- KDM5D (lysine demethylase 5D)
- USP9Y (ubiquitin specific peptidase 9 Y-linked)
- SIRT3 (sirtuin 3)
- CCNA1 (cyclin A1)
- EPN2 (epsin 2)
- CCDC85B (coiled-coil domain containing 85B)
- TPD52L2 (TPD52 like 2)
- DDX3Y (DEAD-box helicase 3 Y-linked)
- NUDT6 (nudix hydrolase 6)
- CCT6B (chaperonin containing TCP1 subunit 6B)
- C2CD2 (C2 calcium dependent domain containing 2)
- NLGN4Y (neuroligin 4 Y-linked)
- ZFY (zinc finger protein Y-linked)
- NIPSNAP3B (nipsnap homolog 3B)
- DUSP11 (dual specificity phosphatase 11)
- CPLANE1 (ciliogenesis and planar polarity effector complex subunit 1)
- LOC102724560 (cystathionine beta-synthase like)
- NDUFAF7 (NADH:ubiquinone oxidoreductase complex assembly factor 7)
- CADM1 (cell adhesion molecule 1)
- MTM1 (myotubularin 1)
- UTY (ubiquitously transcribed tetratricopeptide repeat containing, Y-linked)
- RALA (RAS like proto-oncogene A)
- LOC122526780 (uncharacterized LOC122526780)
- AMT (aminomethyltransferase)
- PRKCE (protein kinase C epsilon)
- COX10 (cytochrome c oxidase assembly factor heme A:farnesyltransferase COX10)
- FCHO1 (FCH and mu domain containing endocytic adaptor 1)
- LSAMP (limbic system associated membrane protein)
- CASQ1 (calsequestrin 1)
- PHF14 (PHD finger protein 14)
- METTL4 (methyltransferase 4, N6-adenosine)
- DYNC2I1 (dynein 2 intermediate chain 1)
- PTGS1 (prostaglandin-endoperoxide synthase 1)
- MNS1 (meiosis specific nuclear structural 1)
- ERO1B (endoplasmic reticulum oxidoreductase 1 beta)
- DYNC2LI1 (dynein cytoplasmic 2 light intermediate chain 1)
- CA3 (carbonic anhydrase 3)
- ABL2 (ABL proto-oncogene 2, non-receptor tyrosine kinase)
- RASAL2 (RAS protein activator like 2)
- RIC8A (RIC8 guanine nucleotide exchange factor A)
- UBAP1 (ubiquitin associated protein 1)
- TYW2 (tRNA wybutosine-synthesizing protein 2)
- KLHL12 (kelch like family member 12)
- PKIG (cAMP-dependent protein kinase inhibitor gamma)
- MAN2C1 (mannosidase alpha class 2C member 1)
- CRELD2 (CRELD disulfide isomerase 2)
- BARX2 (BARX homeobox 2)
- HDAC5 (histone deacetylase 5)
- NOVA1 (NOVA alternative splicing regulator 1)
- AGBL5 (AGBL carboxypeptidase 5)
- MSTN (myostatin)
- NME5 (NME/NM23 family member 5)
- H2BC21 (H2B clustered histone 21)
- ABI2 (abl interactor 2)
- PEDS1 (plasmanylethanolamine desaturase 1)
- KCNB1 (potassium voltage-gated channel subfamily B member 1)
- FBXO11 (F-box protein 11)
- IFT140 (intraflagellar transport 140)
- KCNK2 (potassium two pore domain channel subfamily K member 2)
- ARG2 (arginase 2)
- TAS2R4 (taste 2 receptor member 4)
- DENND2B (DENN domain containing 2B)
- USP53 (ubiquitin specific peptidase 53)
- THNSL1 (threonine synthase like 1)
- PTH2R (parathyroid hormone 2 receptor)
- GABRA3 (gamma-aminobutyric acid type A receptor subunit alpha3)
- IFT70A (intraflagellar transport 70A)
- NEK11 (NIMA related kinase 11)
- FOXRED2 (FAD dependent oxidoreductase domain containing 2)

Decreased expression (29):
- DYNLT3 (dynein light chain Tctex-type 3)
- CDK4 (cyclin dependent kinase 4)
- HOXA5 (homeobox A5)
- WASHC4 (WASH complex subunit 4)
- NGRN (neugrin, neurite outgrowth associated)
- ANKRD10 (ankyrin repeat domain 10)
- USP9X (ubiquitin specific peptidase 9 X-linked)
- ACAA1 (acetyl-CoA acyltransferase 1)
- SMC1A (structural maintenance of chromosomes 1A)
- LOC124905557 (eukaryotic translation initiation factor 1A, X-chromosomal)
- KDM5C (lysine demethylase 5C)
- UBA1 (ubiquitin like modifier activating enzyme 1)
- MORC4 (MORC family CW-type zinc finger 4)
- PUDP (pseudouridine 5'-phosphatase)
- COG4 (component of oligomeric golgi complex 4)
- ATP11B (ATPase phospholipid transporting 11B (putative))
- DECR1 (2,4-dienoyl-CoA reductase 1)
- DCK (deoxycytidine kinase)
- RPS5 (ribosomal protein S5)
- RLIG1 (RNA 5'-phosphate and 3'-OH ligase 1)
- MRPL48 (mitochondrial ribosomal protein L48)
- ZRSR2 (zinc finger CCCH-type, RNA binding motif and serine/arginine rich 2)
- GCN1 (GCN1 activator of EIF2AK4)
- UBE4A (ubiquitination factor E4A)
- TP53 (tumor protein p53)
- ERP29 (endoplasmic reticulum protein 29)
- ARCN1 (archain 1 coat protein complex I subunit delta)
- CD164 (CD164 molecule)
- TM2D3 (TM2 domain containing 3)

Gene list: CRCGN015_MCF10A.TP53.M_24H:M18
cadmium chloride 11.14 um perturbation at 24 h in MCF10A.TP53.M (Carcinogenome)
